Organism: Homo sapiens
Source: Enrichr library L1000 Kinase and GPCR Perturbations
Set type: genes differentially expressed after knockdown, knockout, mutation or overexpression of the named gene
Resource: https://clue.io/

Up-regulated or higher (300):
ACO1, ACOXL, ADAM18, ADAM3A, ADRA1D, AGBL3, ALOX15, ANKRD34C, AP4E1, ARF5, ASB4, ASCL2, ASMT, ATP11A, ATP1B4, ATP2B3, ATP6V1E1, ATP8A2, ATXN3L, B3GALT1, BMP3, BMP8B, BRD8, BRIP1, BTF3P11,
BTN2A3P, CAMK1G, CAPN10, CATR1, CC2D1A, CCAR2, CDH12, CDH7, CDK13, CDY1, CEBPB, CELF1, CENPT, CEP162, CEP170, CFAP43, CFAP46, CFAP68, CHML, CHRNB3, COL8A1, CREB3, CREB5, CRYBA2, CRYGC,
CSN3, CTAGE1, CUL2, CYP2A7P1, CYP2U1, DCHS2, DCTN1, DCTPP1, DDAH1, DENND1B, DIP2C, DMBT1, DMP1, DNAJA3, DNAJC16, DOCK5, DPF3, DPY19L4, EAPP, ECE2, EDRF1, EFNA2, EHD3, EHMT1, EIF1B,
ELAC1, EPPIN, ERN1, ESRRB, EXOG, FAIM2, FASTKD3, FBLN2, FBXO4, FEZ2, FGF18, FGF5, FKBP15, FKBP1A, FOXD3, FXN, GCM2, GFM1, GH1, GLRA1, GP5, GP6, GPR75, GRM5, GTF3C5,
H2AP, H3C6, H4C4, H4C7, HABP4, HAPLN2, HCRTR1, HDAC3, HDGFL3, HES2, HGFAC, HJURP, HLA-DRB4, HSPA1A, HTR2C, ID2B, IFNA1, IFNA6, IFNB1, IGH, IL17A, IL4R, INSIG1, INTS13, INVS,
KCNE1, KIF1A, KLHL1, KRT34, LEPR, LGALS4, LHX1, LIMA1, LLPH, LMO7, LOC100093698, LPCAT4, MAGEB4, MAGIX, MCPH1, MEAK7, MEOX2, MGAT5, MICA, MIS12, MOG, MOS, MSH4, MST1R, MTMR7,
MTNR1A, MYL9, MYO7A, MYO7B, NAA35, NAGK, NAT9, NCOR1, NDUFA5, NDUFA9, NDUFAF5, NF2, NKAPD1, NKX2-2, NLE1, NOP16, NPTX2, NR1D2, NRDE2, NRG1, NTN1, NTNG1, NUP160, OAZ3, OR2B2,
OR2F1, OR7E87P, OTC, OTOF, P2RX3, P2RX6, P2RX7, PABPC4, PACC1, PAGE4, PAK1, PARPBP, PAX3, PCDH11X, PCDHA2, PLCL2, PLEKHA5, PLEKHH3, PLSCR2, PMCHL1, POFUT2, POLR1F, POLR3D, POU3F3, PPEF2,
PPP2R1A, PRKAR1A, PSD4, PTOV1, PTRH2, PTTG2, RAB9BP1, RAD21L1, RARS2, REST, RFXAP, RGCC, RLN1, RNF32, ROS1, RPL17, RUBCN, RUNX1, SARDH, SARS1, SCN2B, SDC1, SETX, SFSWAP, SH3PXD2A,
SKIC3, SKIL, SLC25A30, SLC45A2, SLC7A4, SMAD6, SMG6, SMG7-AS1, SMR3A, SMR3B, SOX3, SPACA1, SPATA31F2P, SPICE1, SPOCK3, SPRYD7, SRBD1, SSX2IP, STAMBPL1, SUV39H2, TAS2R7, TBC1D2, TDRD3, TEF, TIMM8A,
TIMP1, TMEFF1, TMEM39A, TMOD3, TNFRSF10C, TNFRSF10D, TNFSF18, TNIP3, TNKS, TNP2, TOPORS, TPD52L2, TRGV5, TRPC5, TRPM1, TRPM4, TRPS1, TTK, TTTY2, TUBGCP5, TXLNG, TXNDC9, U2AF1, UCN, ULK2,
UPK1A, VAMP4, VCPKMT, VHL, VPS53, WARS2, WDHD1, WLS, YAF2, ZBTB14, ZCCHC10, ZCCHC14, ZNF142, ZNF197, ZNF208, ZNF214, ZNF215, ZNF234, ZNF355P, ZNF480, ZNF695, ZNF780B, ZNF81, ZPR1P1, ZXDB

Down-regulated or lower (300):
NOL3 ZNF253 NDUFA13 ABCC1 ARR3 TXNIP POLR2C ABRAXAS2 HMGCR RBM4B IER3 HIVEP3 NGDN CHRNA2 TRAF6 FOXN3 KIFC1 ZNF212 GFAP PAGR1 CFAP298 IGF2R RBM26 CNNM2 PVT1
NUCB2 NFS1 TSPAN15 MACO1 ZNF428 AP4S1 LMTK2 NRXN1 TRAPPC8 FMO4 BICRA TNIP2 HPRT1 ABCD4 ZKSCAN3 DYRK1A BCR NINJ1 CFAP410 SERPINA1 CROT SOD3 DPAGT1 FRS3 LZTR1
CLDN8 FBXW7 SNTB1 AMBRA1 N4BP1 NOL9 MAPK3 ARID4B GIGYF2 PYHIN1 RIN3 MTHFD1 CDC50B TOR3A MRPL34 USP6NL GDPD3 MARCO EML3 TESK1 NRAS NGB GRK1 GNA11 SLC7A8
ELF2 USP34 GPR27 POLA1 PHIP EEF1A1 ASIC1 SIAH1 TNIK GDF2 RPL23AP53 EML1 APH1B ALG13 PLCG1 SDF4 DPEP3 SZRD1 PC FGF23 RPL39L PAK4 HOXA2 SLC30A10 YIPF2
MGC2752 SCGN TCTN3 CDKN2A SEL1L GATA3 ABCD2 PNMA2 AP4M1 ANKRD55 YKT6 OGG1 GTF2F2 LCK RPL41 NETO2 A1CF IFNA10 SCGB2A1 TNR MYO9A BRD3 GLE1 VBP1 LY6G6C
PRC1 FASN PDLIM1 TRIM46 ADARB1 COASY MOSPD3 RASSF1 PRIM1 PNPLA6 GPR32 CCDC106 CWF19L1 ITIH2 SUOX FYN RPA2 VGLL4 MTO1 CCDC30 MTSS1 RFC2 IP6K1 CLDN18 UBOX5
AMOT POMT1 WDR59 ATP8B2 SNX15 ERBB3 CNOT2 BACH1 GDF5 EXT2 C11ORF48 ATF6B RERE RIPK4 FRAS1 KRT37 C13ORF41 NPAS1 ZDHHC6 RC3H2 MCF2L ARRB1 UBE2D4 SERPINB5 RSPH6A
MCC SPR SNRNP35 TUBB2A IKBKG ORC3 RNASE1 TBC1D30 WDR25 CBX6 TCF15 USP14 SLC6A16 AFDN ANKEF1 ZFP64 FAM168A SLC17A4 PPP2R5E RAB5A GLYR1 IHH TEAD3 OR12D2 MTRR
CCDC9 PSMD11 LY6G6E CAPN2 TRAV8-3 ALDH2 KCNK10 RGS16 QTMAN YES1 LPCAT3 OR7E19P KLHL22 NUDC CCZ1B GNLY GTF2I PLXNA1 TYW2 IRGC ITPKB FARSA ASCL3 LAMC3 GTF3C2
ZNF783 NR2F6 FAM174B RPS6KB1 PDPN ADAM20 MED20 RUNX2 EGFR PCBP1 SMUG1 AMIGO2 DRC4 GOLGA8A MACROH2A1 GATAD1 CSTF2 KRT18 MAP3K19 PGAP3 MBD3 DCAF4 ZFHX2 DYNC2H1 GBP2
TBC1D10B PSMD9 BCL2 C3orf36 TUBA1A PPP1CA DBNDD1 SLC6A2 PLIN2 NDRG3 GPR45 VIM CNTNAP2 NNAT ODR4 HTR1E ZNF667 TEDAR GORASP2 WNT8B CCNT1 DCUN1D4 PDE1C DPH2 JRK
GNL3 MS4A5 ZNF358 MYDGF RCE1 SRGAP3 TBK1 TNFRSF4 SYT13 CLDN4 BCL7C TRADD EXTL1 GMPPA RAB3GAP2 ABHD8 RPGRIP1 PLOD3 EPB41L5 LOC100272228 TBX6 DIABLO NUPR1 SLC2A3 S1PR4

Gene list: HNF4G knockdown 96h HCC515
